Organism: Homo sapiens
Source: Harmonizome dataset DeepCoverMOA Drug Mechanisms of Action
Set type: drug perturbation
Association: gene-small molecule associations by differential expression of gene following small molecule perturbation
Measurement: protein expression by mass spectrometry

High expression (100):
DNAH12, SAXO6, C12orf60, MID2, AZGP1, C6orf141, TRIM23, EIF1AY, ALPK3, PPIE, ARHGAP23, NR1D2, CHRAC1, LIPT2, PARD6G, ZNF480, MOSPD3, SLC4A11, ERAP1, UCK1, TSPYL2, ANKRD44, NPHP3, HIF1A, SPATA33,
LRFN1, ISG20, FHIP1A, ROS1, DEDD2, COL17A1, ASNSD1, ICOSLG, NDOR1, MT2A, BCL9, FAIM, ANAPC11, NCOR1, ZNF564, TSC22D2, PLEC, POTEE, TFAP2C, GNG5, ZNF776, EMC10, PTP4A2, SLC44A1, SH2B3,
FBXL15, MPHOSPH9, PPP3CC, ZC3H12A, CENPH, MAP4K4, NFYA, N4BP2L2, NFE2L3, SIGIRR, NSUN3, DGKD, WASHC3, IKZF5, HAL, RHOA, TSNARE1, UBE2W, ZCCHC10, ACTN3, KDM5B, PALB2, RAB8B, HOXB4, GLRX,
RNF5, ZNF611, PAK5, BCORL1, DOCK10, DTD2, H2AC21, GUCD1, PRKX, SYTL3, TPM3, RAD54L, TPM4, CCDC85B, EIF1AX, H3C1, PIMREG, VCF1, PRSS12, TMSB10, SLC11A2, GJC1, FAM86B2, HMGN4, ENPP1

Low expression (99):
- HSP90AB3P (heat shock protein 90 alpha family class B member 3, pseudogene)
- PDE7A (phosphodiesterase 7A)
- GREB1 (growth regulating estrogen receptor binding 1)
- KDM4D (lysine demethylase 4D)
- ADM (adrenomedullin)
- PES1 (pescadillo ribosomal biogenesis factor 1)
- TMCO4 (transmembrane and coiled-coil domains 4)
- DET1 (DET1 partner of COP1 E3 ubiquitin ligase)
- BAIAP2 (BAR/IMD domain containing adaptor protein 2)
- MGST3 (microsomal glutathione S-transferase 3)
- BMPR1B (bone morphogenetic protein receptor type 1B)
- SLC43A2 (solute carrier family 43 member 2)
- USB1 (U6 snRNA biogenesis phosphodiesterase 1)
- FAM219A (family with sequence similarity 219 member A)
- PLEKHJ1 (pleckstrin homology domain containing J1)
- HYAL2 (hyaluronidase 2)
- PRKAA2 (protein kinase AMP-activated catalytic subunit alpha 2)
- TMCO6 (transmembrane and coiled-coil domains 6)
- CAPN15 (calpain 15)
- IFIT3 (interferon induced protein with tetratricopeptide repeats 3)
- PTK6 (protein tyrosine kinase 6)
- PLCD1 (phospholipase C delta 1)
- ABCA7 (ATP binding cassette subfamily A member 7)
- NMNAT3 (nicotinamide nucleotide adenylyltransferase 3)
- DOLPP1 (dolichyldiphosphatase 1)
- KDELR2 (KDEL endoplasmic reticulum protein retention receptor 2)
- FBXL8 (F-box and leucine rich repeat protein 8)
- VPS37A (VPS37A subunit of ESCRT-I)
- STARD10 (StAR related lipid transfer domain containing 10)
- BBS7 (Bardet-Biedl syndrome 7)
- ARHGEF4 (Rho guanine nucleotide exchange factor 4)
- ELOVL6 (ELOVL fatty acid elongase 6)
- ZNF724 (zinc finger protein 724)
- FGB (fibrinogen beta chain)
- RBPJL (recombination signal binding protein for immunoglobulin kappa J region like)
- CES2 (carboxylesterase 2)
- TMEM41B (transmembrane protein 41B)
- CDK18 (cyclin dependent kinase 18)
- TNFRSF10D (TNF receptor superfamily member 10d)
- SHANK3 (SH3 and multiple ankyrin repeat domains 3)
- SFXN5 (sideroflexin 5)
- SIRT3 (sirtuin 3)
- MUS81 (MUS81 structure-specific endonuclease subunit)
- TMCC1 (transmembrane and coiled-coil domain family 1)
- GABRQ (gamma-aminobutyric acid type A receptor subunit theta)
- TMEM222 (transmembrane protein 222)
- PLEKHG6 (pleckstrin homology and RhoGEF domain containing G6)
- B3GNT2 (UDP-GlcNAc:betaGal beta-1,3-N-acetylglucosaminyltransferase 2)
- NLRC3 (NLR family CARD domain containing 3)
- NOS3 (nitric oxide synthase 3)
- AGPAT2 (1-acylglycerol-3-phosphate O-acyltransferase 2)
- SULT1C2 (sulfotransferase family 1C member 2)
- RHOD (ras homolog family member D)
- SFR1 (SWI5 dependent homologous recombination repair protein 1)
- ZNF623 (zinc finger protein 623)
- FMNL3 (formin like 3)
- XBP1 (X-box binding protein 1)
- DAAM1 (dishevelled associated activator of morphogenesis 1)
- PUM2 (pumilio RNA binding family member 2)
- ZDHHC12 (zDHHC palmitoyltransferase 12)
- RMDN2 (regulator of microtubule dynamics 2)
- ONECUT2 (one cut homeobox 2)
- MYADM (myeloid associated differentiation marker)
- OGG1 (8-oxoguanine DNA glycosylase)
- ZDHHC3 (zDHHC palmitoyltransferase 3)
- ACSL6 (acyl-CoA synthetase long chain family member 6)
- PHC1 (polyhomeotic homolog 1)
- FRRS1 (ferric chelate reductase 1)
- SAYSD1 (SAYSVFN motif domain containing 1)
- PHKG2 (phosphorylase kinase catalytic subunit gamma 2)
- ARL8A (ARF like GTPase 8A)
- CASP10 (caspase 10)
- DNAJB2 (DnaJ heat shock protein family (Hsp40) member B2)
- CALU (calumenin)
- HSH2D (hematopoietic SH2 domain containing)
- RAC3 (Rac family small GTPase 3)
- F13A1 (coagulation factor XIII A chain)
- PPP1R11 (protein phosphatase 1 regulatory inhibitor subunit 11)
- TNFSF9 (TNF superfamily member 9)
- ATG4C (autophagy related 4C cysteine peptidase)
- TBC1D22B (TBC1 domain family member 22B)
- OASL (2'-5'-oligoadenylate synthetase like)
- CHCHD4 (coiled-coil-helix-coiled-coil-helix domain containing 4)
- FSIP2 (fibrous sheath interacting protein 2)
- CDK10 (cyclin dependent kinase 10)
- RNF111 (ring finger protein 111)
- MREG (melanoregulin)
- GDF15 (growth differentiation factor 15)
- MCFD2 (multiple coagulation factor deficiency 2, ER cargo receptor complex subunit)
- ITGAM (integrin subunit alpha M)
- TRIB3 (tribbles pseudokinase 3)
- BTG3 (BTG anti-proliferation factor 3)
- ARAP2 (ArfGAP with RhoGAP domain, ankyrin repeat and PH domain 2)
- KSR1 (kinase suppressor of ras 1)
- RBM47 (RNA binding motif protein 47)
- CARD8 (caspase recruitment domain family member 8)
- SMIM12 (small integral membrane protein 12)
- TMEM200A (transmembrane protein 200A)
- SPATA31D1 (SPATA31 subfamily D member 1)

Gene set: SB-269970
Link: https://pubchem.ncbi.nlm.nih.gov/compound/6604889
